Gene list: CPC006 MCF7 24H-niclosamide-10.0
Species: Homo sapiens
Database: Enrichr library LINCS L1000 Chem Pert
Set type: genes differentially expressed after treatment with a drug or compound
Resource: https://clue.io/

Up-regulated or higher (204):
ABCC5, AKR1B1, CDC20, FBXW10B, SORBS3, ACTG1, CCND1, BNIP3, BATF, ASRGL1, GCAT, CHRNA9, PRKAG2, PTK2B, H3C3, CALU, SMC1A, CCL18, TRAP1, FOXF1, CBX3, CAV2, CDC40, ABI2, BLCAP,
CEP72, AKR1C2, IL21R, FGF5, CYP3A7, CPD, APOBR, EIF1AX, DDX18, AOX1, CDHR1, KCNK5, ATXN2L, ASCL3, CLU, ADAMTS7, CDKN1B, DYNC2LI1, ATP2B1, DLGAP2, DNAJB4, HLF, ADCYAP1, ATP11B, ELAVL1,
FBXO7, SPAG7, SH3BP5, RHPN1-AS1, GNL3L, ARID5B, EPHA3, HOXA1, DRD2, TMEM59L, ATP5F1D, IQGAP1, ENPP1, CDC14B, CARMIL1, NVL, DNAH6, APMAP, EIF5B, CRCP, CRYBG2, CXCR4, MAIP1, ITPR1, GCFC2,
HSD17B11, REEP5, TMEM230, OR2B2, ALG12, C5, CHP2, APOO, CLN8, CYLD, AKIRIN2-AS1, ABCA5, ABHD6, FZD3, FOSL2, HNF4G, LMO4, IGHM, VGLL4, ATP2C1, SYK, EIF6, GTF3C2, BHLHE40, APOE,
CTNNAL1, APOC1, CPNE6, AKR1A1, ATRAID, DDX31, BORCS6, APBB2, ATP11A, COL4A3, CEP76, ENDOU, CEP68, DSG2, DPM2, DDR2, AGO2, CERS4, IKBKB, PGM1, AKR1C3, EIF4E, ATXN10, CWC25, SYNGR3,
AIMP2, CACNG5, CCR9, CHD8, ADAM28, AMACR, ASMTL, ESR1, CCL25, JPT2, ERLIN1, ADH5, HDGFL3, UBQLN2, FAM149B1, ITGBL1, DCAF10, IL4R, AQP7, DNMT3L, CFH, COMMD8, CEP83, CD244, FAM50A,
FOXC2, RAC2, CD44, ATP2B3, RSU1, CNTNAP2, HYMAI, ETV2, CHRNG, AMDHD2, PLCE1, GAPDH, COX16, ADAP2, MIA2, BCLAF1, RADX, DHRS7, PSRC1, CD47, ZNF148, CXCR3, CAPN10, TRAPPC3, FERRY3,
ENSA, RAP1GAP, CAV3, FDFT1, CDC42EP4, PMM2, CLDN7, HLA-DRA, FBXO9, CTSB, COL10A1, CCDC106, CCDC22, CNPY2, TP53, UTP14A, FZD1, MVB12B, APEH, HEMK1, CALM1, DICER1, DTL, LAP3, CACNG4,
RHOV, CAPG, FBXL6, DYNLT1

Down-regulated or lower (252):
ABHD2 ACOX1 ACTA1 ACTB ACTR3 ACTR5 ADAM3A ADAM5 ADAM8 ADCY1 ADD3 ADGRA2 ADGRE3 ADH5 ADI1 AGGF1 AGK AKAP13 AKAP17A ALAD AMBRA1 AMD1 AMH ANAPC5 ANK1
ANKHD1 ANKLE2 ANKRD12 ANKRD13C-DT ANKRD2 ANKRD36BP2 ANXA3 APAF1 APPBP2 ARAP3 ARHGDIB ARL1 ARMC8 ARNT ASB1 ASB8 ASTN1 ATIC ATN1 ATP2A3 ATP5MJ ATP6V0A1 ATP6V1A ATP8B4 ATP9A
ATXN2 B4GALT4 B4GALT7 BABAM2 BAD BBS10 BCAR3 BCL6 BMAL1 BRD3 BTN3A1 C22orf31 C2CD2 CACNA1I CACNG2 CAPN3 CAPN9 CAPRIN2 CCL22 CCL8 CCT5 CCT7 CD33 CD47 CD53
CD55 CD86 CDC14A CDC16 CDC6 CDH18 CDHR5 CDKL5 CENPA CENPN CER1 CES3 CGA CHI3L1 CHN1 CHST3 CLEC5A CLSTN1 CLUL1 CMA1 CMPK1 CNGB3 CNIH1 CNN3 CNOT4
COA1 COL4A6 COL5A1 COPB2 COX5B CPNE3 CXCL2 CYP1A1 CYP2C9 DAXX DBN1 DCAF16 DCAKD DDOST DDX27 DEGS1 DENND1B DIO2 DLK2 DLX4 DNAAF1 DNAJA2 DNAJC4 DNPH1 DOK4
DPY19L1 DPY19L2P2 DRD3 DSP DUSP14 DUSP3 DUSP4 DYNLL1 DYRK2 EED EFCAB14 EGFR ELK4 ELMO1 FASTKD1 FBN2 FBRS FCAR FCER2 FERMT2 FGF18 FGF2 FLAD1 FLJ11292 FOLH1
FRAT2 FRZB FUT2 FXYD3 FZD9 GABPA GABPB1 GABRG2 GAS7 GATA3 GFI1B GGNBP2 GK GMIP GML GNB3 GNPAT GNPTAB GPATCH3 GPLD1 GPM6A GPR88 GPRC5B GPX7 GRAMD1C
GTF2A1 GTPBP4 GUCA2B GUCY1A2 H2AC11 H2AC4 H2AC6 H2AC8 H2AZ2 H2BC5 H3-3B HADHA HADHB HAMP HNRNPC HPCAL4 IKBKE IL16 IL1A IL1B IL6ST ILF2 ITGB5 JMJD7 KIF14
KIFBP LAGE3 LBR LRRC41 LSR MAP4K4 MAPK13 MAPK9 MBTPS1 MYL9 NALF2 NENF NIBAN1 NPY NRSN2 OXCT1 P2RY2 PAFAH1B3 PAK4 PEX11A PKIG PLEKHJ1 PLXND1 PMS2P5 POP4
PPP1R13B PRUNE1 PSME2 PTPN21 PTPRC RAB31 RALA RETREG1 RETREG2 RRP12 SACK1E SATB1 ST3GAL5 STAT5B TAOK2 TCFL5 TGFBR2 TIMM17B TOR1A UBE2A UBE2L6 WASF3 WIPF2 ZC2HC1C ZDHHC6
ZMYM2 ZNF274
